# GSE246053_4_v_3_hnf4a_mouse

Organism: Mus musculus (genes given as human orthologs)
Source: Harmonizome dataset RummaGEO Gene Perturbation Signatures
Set type: gene perturbation
Association: gene-gene perturbation associations by differential expression of genes across RNA-seq samples from NCBI GEO
Measurement: gene expression by RNA-seq

liver wt il6 vs liver ko pbs hnf4a (RummaGEO, )

Increased expression (1254):
VEGFD, MPP4, PTPRE, ZBTB2, NOTUM, TTC28, LAPTM4A, SLC44A3, MGAT4B, TRIO, NIPAL3, CCNQ, RUNDC3B, ZNF532, SMYD4, NENF, LIX1L, KCNIP1, C6orf136, DNMT1, FCSK, SRC, MRPL50, VPS25, HSDL2,
DMAC2L, STK16, TOM1L1, MRNIP, FRMD4A, REEP3, C2CD2, FKBP9, PSMD10, ZNHIT6, HAP1, REXO5, METTL22, HCFC1R1, RPSA, MFN1, FBXL20, HDAC6, DHDH, SHCBP1L, ST7, C4orf36, DDR1, CA14, MNAT1,
DIXDC1, ARGLU1, ACD, ANKRD27, TRAF3IP2, DNAH10, FNDC4, RNF115, RGS7BP, SLC9A7, CNOT10, DOCK9, CATSPER2, TLE2, SERPINA7, LUC7L2, PTPDC1, STX17, REV3L, BICC1, AKAP7, LTO1, NRIP1, KIF16B, PDLIM7,
DNTTIP1, VILL, TUBGCP6, ZNRF2, SLC27A6, CCNG1, GJA10, SDF4, ADPRHL1, TAF1B, ANKH, CTSD, PLPPR2, PPIP5K1, PON3, BTRC, WDR83, COL7A1, TENM2, SYTL5, GANC, RPA1, SASS6, MAP3K20, EPB41L4B,
YEATS2, SUN1, TBC1D22B, EMP2, ASAH1, ACTN1, ANK3, DHX32, GRAMD1B, SCYL2, GTF2I, JMJD7, DHX37, DAPK1, CRTAP, SLC27A1, UBAC2, TWSG1, G6PC3, SPATS2, CFAP20DC, CENPI, PYURF, NHERF2, RCN2,
PANK4, ZC3H7B, LMO3, DCAF6, CC2D2A, MRPL17, KATNAL1, PTPA, TATDN3, RFX8, NPEPL1, ZFPM2, LRPAP1, CDK8, UBE2H, NMNAT3, NOL4L, TIA1, UBXN7, MORN5, FAM161A, KIFAP3, RPS15A, LMAN2L, TRIM44,
KIF1B, STRADA, ABLIM3, CDK19, KLHL26, DDIAS, RHBDD3, EIF2D, HABP2, RARG, SPCS1, PIGK, BABAM2, NDUFB11, RAD50, CDK10, DUSP14, OSBPL7, CUL7, BRD10, SYAP1, ICA1, LRRC45, JCAD, TKT,
DENND11, VEZT, RPS4X, ATL3, FNTB, CBLB, PLIN5, NFAT5, CCDC141, RPL10A, TMEM266, ZCWPW2, MYBL1, RPL6, ZDHHC20, QPCT, DNAH1, CDKN2C, TCF7L1, RPL4, DCUN1D4, MVB12B, DDX39B, EFNA4, RRP1,
INPP4A, ZFHX4, LRIG2, TRIT1, SEPTIN6, CINP, DERL2, NDUFA1, FKTN, PIGL, COPG2, ERLEC1, TTC21B, DCTN2, PARP1, ALS2CL, SLC39A11, TMC4, PTRH2, SRL, TFCP2, CLCN1, PFKM, PHLDB1, HEATR5A,
SUMF1, CHMP4C, SF3B2, CNOT6L, HNRNPDL, NUP93, ITGB1, POU6F1, MEIOB, SERINC2, GPR137, TBC1D31, HMGA1, ZNF76, LGALS4, PALMD, ACOT9, ERN1, GOT1L1, CDC42SE2, C11orf52, ANAPC15, TMEM179, ANAPC7, SGSM3,
EBF2, SNX14, TMEM14A, AOX1, FFAR2, UQCRH, CASP2, AGBL3, KLF11, MLLT3, PRPSAP2, PSRC1, FRK, APTX, FNBP4, PEX11A, PTPRU, BMP7, BCKDHB, EID1, TXNIP, ATF7, ZNF618, VMP1, TMEM217,
ANKRD10, ZFP36L1, PTPN9, ADAMTS10, SLC9A6, TC2N, GPRIN2, PHTF2, BTF3, PTPN21, NTAN1, TMEM242, ARHGAP23, ALAD, LXN, HNRNPLL, DNAJA4, SAP130, CEP78, RAD51D, LENG8, EIF4B, HMCES, KHSRP, TEKT5,
RACK1, WDR6, EML3, PAQR8, ARPP19, ANKRD24, NR2C1, AGL, SLC5A3, NFE2L2, FOXP4, STX7, ZNF280D, RABGGTB, PPP3CC, GCKR, SCN1B, INKA2, THAP4, TNFRSF10B, DEPTOR, TNRC6B, XRCC3, RASSF3, TEX30,
SMO, SERHL2, PLA1A, CYB561D1, DUSP22, TATDN1, DNAJC10, PLEKHA5, CA12, BACE1, PDE4A, TMUB2, TPST1, VCPKMT, NISCH, NAP1L1, NUP85, COL26A1, EDA2R, GREP1, HMGB3, PYGB, SGK1, ZNF791, DOP1B,
ARHGEF1, SHROOM1, PAXBP1, SLC16A8, COA8, LRP11, TM4SF4, CPT2, DIP2C, WRAP73, VWA5B2, PSAP, RNF152, MAN2C1, EXOC4, ANKRD35, PCCA, HMGN2, FIS1, PRPF19, RNF170, ORAI2, PDE6D, PGD, KDM5B,
AXDND1, CMTM8, MPPED1, ZWINT, ANKLE2, VPS35L, TMEM106C, ATP8B2, LPCAT3, UPF3B, SPG7, MAP3K19, ZNF512B, SEC61A2, MAML3, LRRK1, SLC33A2, FAM186B, SMARCA4, PHPT1, HIVEP1, DCAF15, FYCO1, DCAF4, SLC7A4,
FAM120C, IBA57, PRSS50, RPS6KC1, GLB1, RNF181, SLC25A37, APH1B, SLC25A29, DOCK7, ADGRG1, IKZF2, MBD5, AAAS, FAM216A, IGSF8, MAGED1, ENGASE, FAF1, FBXW9, MSI2, SERINC3, TINAGL1, LANCL1, HID1,
DNAAF19, NCAPD3, DDO, ATP6V1H, CCDC159, ZNF704, TMEM59, RAB11FIP2, ODR4, DLG5, VPS8, PXYLP1, VANGL2, HAGHL, PRTG, SQSTM1, PRRG1, TNIK, ATE1, ZNF449, C5orf22, ZGRF1, USF2, HILPDA, PCBP2,
PARP6, TLE6, FBXO45, RPL26, SUGP2, CHID1, WNT2B, TMEM186, STX8, ZFHX2, ARF3, PRELID3B, RBBP7, KIAA1217, TMEM276, XPO7, RECQL5, HJURP, EPB41L5, CELSR2, NMT2, GABRB3, SERPINC1, ZFAND5, TRRAP,
SCN4B, NT5C3B, CDC37, GRAMD1A, B3GAT3, SMARCD3, CCDC9B, ATP5F1E, WDSUB1, ROGDI, NPHP1, UGDH, KCTD6, CHKB, TXNDC12, APPL2, SHTN1, ANXA6, SOCS5, WNT5A, PLA2G6, RAB3D, SERPINA6, DNAJB14, FZR1,
AGA-DT, DLK1, WNK4, CTNNA1, BCAP29, MRPL42, CHMP7, CRAT, NDUFA8, TP53BP2, RASL12, PREX1, RAD51B, OOEP, GC, DHX33, GLG1, DCP1B, CC2D1B, ORC5, RTN3, AFAP1, RPS19, CALM1, MTA1,
MTAP, PKP4, LHX6, PROX2, TEX10, CD200, SMIM1, NPM1, RPL23, ABHD10, SVIL, TRIP6, ARL2BP, PTGR1, ARL2, PPM1M, LIMK2, GNB2, MRPL40, TNIP1, USP46, HNRNPA3, C1orf216, NUP133, PDE4C,
TMED6, PHKB, DMD, AHNAK2, FBXO11, TJP1, RPL15, ATP5MG, ENDOV, KMT2A, ASB14, SS18L1, PTP4A3, WNT2, KLF10, KLC3, TP53BP1, EPO, RCC2, ELP2, DIP2A, SNX24, GTF2IRD1, ARTN, SCAP,
WNT9B, C17orf75, ITM2C, CHD4, MYO1D, DSN1, CNIH4, CHMP3, NFE2L3, RPL19, NEDD4, GYG1, DCLK3, RHPN2, TUSC3, PSMF1, MCM9, GPX3, FMO4, PTGFRN, DSPP, OSGIN1, ARHGAP36, HACD2, MPP7,
PRSS36, BRI3, GASK1A, DDHD2, POLD1, PNISR, CHST8, PPIL3, SMIM14, CCDC149, NR3C2, KIF5C, MARK2, TRAIP, SLC25A27, MRPL45, SLC16A11, LUC7L3, EDEM2, NEO1, DSTYK, PRRC2B, SAMD10, RPL35, RRAGB,
TSHZ2, AKR1B1, FAAP100, GALNT16, MSH3, AIFM3, STX16, PPP2R5C, CREG1, CUL9, TMEM44, SAXO5, PLA2G12A, PDHB, CAPN2, AP2A1, HACL2, PLEKHN1, KANK2, NPRL3, CYSTM1, FAAP20, EVC2, SAMD4A, DNAJC1,
CCDC191, PLP1, PDE8B, NCEH1, CTTN, SRCAP, KXD1, IMPA2, GRIA3, CASTOR2, TMEM81, YIPF2, CISD1, TEKT4, PRKN, CALR3, MCM7, KIAA1328, ITPR2, STX4, MYOM3, RFC1, FECH, RAB27A, CEP43,
GADL1, ATN1, TMED1, DTX4, LRFN3, KIF2A, HEMGN, EIF3E, TUBB2A, EEF1B2, SRRM2, RBX1, SMIM36, C1QTNF7, PRRG4, EMC1, FRY, PAG1, ZSWIM7, MAU2, ASH2L, RNF220, HTATIP2, PFDN1, THEM5,
BTF3L4, ACAD8, LRP5, FGFR2, STK39, TBCE, SCCPDH, AGTPBP1, CACNA1H, SELENOF, PRSS8, CDK2, FANCE, VPS11, HDGFL2, HERC3, AKAP19, KLC2, SERPIND1, KIDINS220, TMEM8B, SORT1, ABHD4, SCAPER, ATG4C,
PITPNM2, WDHD1, SIRT4, NIM1K, DLGAP4, ZNF641, PACS1, PRKCI, OXLD1, HAUS1, DNAAF4, ARV1, RASAL1, BRPF3, GLA, MAP3K4, KMT5A, BRD3, COX14, BROX, SDR39U1, DYNLT3, DCLRE1A, EHBP1, ETNPPL,
ANKRD13B, ARL6IP5, RSRP1, SEZ6, CBR1, PIR, AGBL5, MIER2, CSRP1, SLC6A6, CPSF3, ADSL, AUH, CWF19L1, CCHCR1, SMG6, DTNB, MAPK8IP1, SULF2, TMEM218, PRKAR1A, SORCS2, LRRC4, KISS1R, RPS21,
TARS3, DCSTAMP, CTR9, SLC50A1, MAP7, SCEL, SENP7, RALBP1, PLXNA3, ZNF251, SNRNP70, CAMK2G, GPR143, RPL9, TDO2, GEMIN5, QTRT1, TK2, KLHDC2, SIL1, OSBPL5, KAT6B, FAM110A, ZNF687, MEIS1,
OTUB1, TMEM50A, CASK, SETD4, POLE, MRI1, G6PD, AURKC, PDRG1, TMEM38A, PUF60, LAMC1, CEP192, DAPK2, MRTFB, PITPNB, DAP3, TPP1, POLE3, SNX15, NTNG2, LYRM9, HMG20A, CCDC62, RNPC3,
MSTO1, TCEAL1, SMOX, CDR2L, CUEDC2, BIK, MBOAT7, SEPTIN5, FLT3LG, MEF2D, QSER1, XPO1, RPL10, GTF3A, FRMD6, BRI3BP, HEXA, VDAC2, DLAT, NLRX1, TMEM98, CEP70, ST3GAL2, SNAPC4, DRC1,
KIF3A, SMYD3, PBXIP1, SHROOM2, CCDC125, NSA2, HDAC3, CCT4, YBX1, ARHGAP18, PIK3C3, PPP1R9A, BCL2L11, OMA1, EXTL2, DHH, CUL4A, NUDT5, PFAS, UPF3A, DBNDD1, ENTPD2, TMEM234, PYGO1, GLMN,
URI1, MED12, HDHD2, PALD1, ALS2, JARID2, COA3, POLK, ANKRD16, VCF1, TTC14, PGGHG, AP3M2, HSCB, DGLUCY, TBC1D4, FMO1, LRRC51, GALNT1, TCEA2, CPQ, FAM110B, NAV2, MCTS2, PLD3,
COX20, EXOC7, PKD2L2, VAMP4, LINS1, TECPR1, KCNK1, WDR13, PSTK, ZSWIM9, ZNF467, SLFNL1, IGFBP2, COX19, CSTB, UQCRB, SNTB2, ICOSLG, SPA17, SYNJ2, NCOA1, CA10, SPON2, RNF138, ZRANB3,
PWWP2B, POLR3A, ANKRD39, NINL, TDP1, FBXO2, ZFP14, HADHB, CHIC1, GNL3L, CFL1, TTLL1, SUPT20H, TADA2A, BPTF, GNPTAB, C22orf39, CHMP2A, TMEM9, NHSL1, SDHAF3, THNSL1, MRPS6, ECHDC2, ELMO3,
RSF1, U2AF1L4, ITGAV, HACD3, ADAMTS15, NUCB1, GYPC, AHNAK, COX8A, FUNDC1, CNBP, SIX4, ADPRH, MRPL23, COMMD3, PTBP2, CHD6, SRRM1, RING1, PPP1R7, MYOT, RAP1GAP, TRAPPC1, FBXO7, ST6GALNAC4,
PTGR2, SUSD3, TRMT2B, SLC38A10, THOC6, MRGPRE, FIG4, CD9, NAXD, ARAF, DGCR8, DTD1, EEA1, NAT9, EXOC2, SPTSSA, ARB2A, ZNF512, ANXA4, MPI, SRPK2, SEC31B, PCK2, AKR1E2, ITPK1,
PI4KB, IL6, FKBP1A, NACA, APIP, AMOT, CSTPP1, AP3S2, LRRFIP2, ZC3H14, LRRC39, UPRT, DOK4, CLASRP, ABCG8, ANO8, COQ8B, FAM89A, FAM13A, PCM1, DTX3, KAZN, DRP2, EVI5, MYOC,
COG1, UIMC1, MTHFSD, ARHGEF37, SPACA6, GNG7, TRPV3, ZMYM3, MATR3, SNRNP48, ADD1, TENT5A, ATXN10, TOP6BL, HIPK2, C9orf152, USP19, SPRED1, REEP5, CTC1, SLC4A2, IDUA, ITGA2, STXBP2, FGFR1,
INPP5A, NPDC1, RBPJ, OXA1L, CABCOCO1, TSEN34, ALCAM, PDCD5, LYRM4, HACE1, MTERF3, PTPN13, POLR3B, BAG1, DIP2B, RPL39, OGT, ANPEP, LDB1, ID1, SLC6A2, IFT52, WDR44, KIF1C-AS1, AGA,
IFT122, ARRDC4, KLHL3, ELAPOR1, YBX2, NEK10, NDUFAB1, TM4SF5, CIMIP2A, ZMYM4, EPN2, TSGA10, ORC6, POLL, INTS10, NKD2, LGI3, CHAF1A, ADCY2, NAA35, MYO1C, COX6B2, KMT5C, TTC8, ECPAS,
SLC49A3, NSMAF, MECR, POLR2M, MAFF, EFNA5, IGF2R, NCOR2, CABIN1, GUCA1A, ZNF250, ACSL4, ACSL1, COMMD1, IQCN, POMGNT2, SUGT1, HDHD5, SETD5, GPR150, ACOT6, PHLPP1, TAFAZZIN, VPS36, CARF,
PUS1, ABCC2, PRELID2, TUFT1, RIPOR1, RPL31, SYTL2, SH3BP4, AKR1D1, LYRM7, TNPO2, MAGI3, PRPS2, TMEM141, SLC48A1, SLC9D1, FKBP3, KAT2B, C12orf43, ALG5, MAPK1, TTLL12, TMEM63A, TDRD3, ASCC2,
MTMR12, TTC19, COX17, CHD1L, RCAN2, KCNK16, ECH1, RCOR3, GPLD1, ZNF7, TASOR, BCAM, GET4, ZMYND11, IPO8, SLC40A1, CEP170, NIPSNAP2, PRPF40B, MICALL2, RCBTB2, RPL7, PSIP1, CMTM4, SCAI,
SCAF11, ADCY6, MARCHF7, EIF2A, TMIE, PSD4, ULK1, MAPRE3, WDR62, PIGW, BLTP3B, HP1BP3, MAST1, ZMYND8, EPDR1, MRPL27, SYTL4, CBX3, PHLDA3, RALGAPA2, BICDL1, SLC66A3, ITM2B, CTPS2, PPCDC,
REM2, KLHDC8B, ITPR3, COMMD4, HSD17B11, FNIP2, CAPNS1, POLR2G, KDM1A, BCLAF3, SLC39A13, RNF32, TLR5, CFAP68, CIDEA, MRPL33, PIGU, PRMT2IP, MAPK3, MPRIP, THOC5, BORCS7, JAZF1, NTAQ1, DOHH,
EWSR1, LDLRAD4, TTL, NUDT13, MED11, C5orf15, ZBTB17, CRYZL1, TYK2, MBTPS1, NETO2, EIF4E3, APP, NRIP2, ADCY9, WDR59, EIF3M, HOOK3, E2F6, PPOX, PTS, AIMP1, DNAAF9, FHIP2B, AGO4,
TCF25, STK32B, RWDD3, CCM2L

Decreased expression (16):
- XYLB (xylulokinase)
- APOM (apolipoprotein M)
- GCDH (glutaryl-CoA dehydrogenase)
- DHCR24 (24-dehydrocholesterol reductase)
- C8G (complement C8 gamma chain)
- PRODH2 (proline dehydrogenase 2)
- AGMAT (agmatinase (putative))
- F13B (coagulation factor XIII B chain)
- HAAO (3-hydroxyanthranilate 3,4-dioxygenase)
- STEAP4 (STEAP4 metalloreductase)
- DENND5B (DENN domain containing 5B)
- KMO (kynurenine 3-monooxygenase)
- SARDH (sarcosine dehydrogenase)
- F12 (coagulation factor XII)
- OTC (ornithine transcarbamylase)
- IL1RAP (interleukin 1 receptor accessory protein)

Study: GSE246053
Link: https://rummageo.com/term-search?q=GSE246053
